TNK1
Homo sapiens, Harmonizome dataset LINCS L1000 CMAP CRISPR Knockout Consensus Signatures

tyrosine kinase, non-receptor, 1. The protein encoded by this gene belongs to the tyrosine protein kinase family. Tyrosine protein kinases are important regulators of intracellular signal transduction pathways, mediating cellular proliferation, survival, and development. This gene is highly expressed in fetal tissues and at lower levels in few adult tissues, thus may function in signaling pathways utilized broadly during fetal development, and more selectively in adult tissues. It plays a negative regulatory role in the Ras-Raf1-MAPK pathway, and knockout mice have been shown to develop spontaneous tumors, suggesting a role as a tumor suppressor gene. Alternatively spliced transcript variants encoding different isoforms have been found for this gene. [provided by RefSeq, Oct 2011] (NCBI Entrez Gene Database, 8711)

Link: https://ncbi.nlm.nih.gov/gene/8711
Set type: gene perturbation
Association: gene-gene associations by differential expression of gene A following perturbation of gene B
Measurement: gene expression by L1000 assay

Increased expression (250):
KDM5D, EIF1AY, MNAT1, SOBP, ADGRL2, ATP2A2, NR2F2, RPS4Y1, LPP, ZMIZ1, ALDH1A3, FBXO21, COL6A1, COL6A3, ARMCX2, MGP, CCN2, LRIG1, SFRP1, KIF14, NFIB, WWTR1, C7, HMGCS1, PCNA,
NBEA, ANOS1, COL4A5, ATP1A2, PXDN, NES, CXCL1, GNAS, KCTD12, BAG3, RARRES1, SETBP1, IGFBP5, MYH10, MACF1, SPRY1, ID1, DNAJB6, ARID4A, TIMP3, PBX3, FSTL1, FN1, RTN2, ZNF106,
EFEMP1, RGS5, ALDH1A2, SIX1, OXA1L, COL6A2, TACSTD2, COL3A1, RBPJ, MEIS2, LYPD1, CADM1, MUC16, SLC6A14, MSMB, TNFSF10, FZD10, DPYSL3, GNE, IL1R1, FOXF1, FOXN3, CHD9, MSLN, UCP2,
MPZL2, WDFY3, SCNN1A, DMD, COL1A2, H2AZ2, MPDZ, SERPINB8, ATXN1, DZIP1, ACTA1, ID4, CPE, SLC2A10, MFAP4, PLCB1, HELLS, TTN, CHD7, DST, SLIT2, SPRY2, TMEM100, PTK2, ZNF185,
NACC2, CP, HNRNPA3, ACTG2, FRY, CUX1, SCARA3, PBX1, SCGB1A1, IDH2, SRPX, ARHGDIB, SUCLG2, BTBD3, CD93, MCAM, DDX3Y, WFDC2, ANXA3, ZEB1, BMPR1A, ITM2A, MECOM, TMCC1, PAPSS1,
TSPYL5, FAM120A, TIMP1, HSPA1A, ADAMTSL3, MEIS1, PLAT, LIMCH1, TMT1A, RPN2, FABP5, ZCCHC24, SERPINB3, SOX11, DPT, COL4A1, PRKCA, BCHE, ACAT2, KANK2, PKIA, HACD3, SPARC, SASH1, CSGALNACT1,
CHSY1, DDX10, DONSON, ARG2, PDE10A, SLC23A2, NLGN4Y, KIF20A, ST6GAL1, MGLL, PLD3, KLHL41, RBM47, LMO2, CRK, SACS, NBPF10, SYNJ2, DHCR24, ANKRD10, PDLIM5, SLC38A6, RBMS1, NOVA1, HIP1,
NID1, USP13, SLC39A6, INPP5A, SLC24A3, PSCA, ADARB1, POSTN, GOLGA8A, CYP26B1, SH3BP4, AQP3, NR2F1, PPIF, SMYD3, ASAP2, FRZB, ASAP1, SNHG14, PTGIS, BCL6, JADE1, RXYLT1, MSANTD2, OXTR,
EIF4G1, PLK2, DVL3, CDH6, SRGN, SYNM, BICD2, NDN, PURA, USP9Y, LAMC1, CFI, SNX1, COL9A3, GREB1, WIPI1, SLC35E2B, CXCL6, LDB2, UGGT2, KLHL23, CLIP1, LRRFIP1, OGN, ACTC1,
THSD7A, CSRP3, SCUBE2, ITSN1, GMDS, CTDSPL, PTCH1, INAVA, ARMCX3, RPS6KA5, PNN, THOC2, DAAM1, EPHA3, EDNRB, KCNN2, TACC1, PDLIM3, EMC2, CNPY3, ZFPM2, ARL5A, S100A11, PAPSS2, PODXL

Decreased expression (249):
AREG, IFI6, XIC, H2BC12, H2AC6, CXCL10, FTH1, CPA3, H1-2, RSAD2, CDC42, PCK1, PDCD4, EIF5A, SLC3A1, SCD5, MAP7, EREG, SPINK2, ADM, IFIT1, CD52, LGALS4, IL7R, CIAO3,
ALDH7A1, CST7, CYP27B1, CDH1, PHLDA2, IFIT3, F13A1, SERPINB1, TSPAN13, VDAC1, COL11A1, RCAN1, SDC4, RPL36, SPINK1, MALL, AMIGO2, NNMT, ATF3, ISG20, SFRP4, H2BC5, EPCAM, DEPP1, IFI35,
PSMF1, BUD31, AKR1C3, CXCL11, ETFB, COL10A1, S100A8, LRRC15, CAMK2N1, IFI44, EIF2S3, SCO2, BLNK, RNF125, GSTO1, JUNB, CD69, NUPR1, AP1S1, HPGD, AK4, CKS2, HOXC6, CES3, S100A14,
BAMBI, SPINT2, STMN2, KLK10, NPR3, IL18, ISG15, PLAAT4, GREM1, THBS1, TCL1A, RHOC, HIRA, SLC26A3, ZNHIT1, LGALS2, TWIST1, DLST, IGLL1, PFDN5, TENT5C, CSTA, RBM3, ALAS2, PITX3,
TUBB2A, IFIT2, AOC1, NT5E, IL32, PRR5, STAT4, MME, SLC67A1, ACE2, SELENBP1, DIPK1A, ENPP2, GPA33, HBD, SPINK4, AIM2, BCL2A1, HTATIP2, LRRC31, TUFT1, IFT20, AHSP, MPO, PPIE,
RNF11, CLIC2, UBE2L6, ELOB, DNTT, CDH17, STX8, SERPINE2, F12, HERC6, RIOK3, MEP1A, IRF7, POLR1D, GBA3, ESRP1, LY75, CHIC2, S100A10, CXCL14, MAN1A1, CA2, CDKN1A, UROD, TM4SF4,
OAS2, KRT14, APOBEC3G, DNAJC22, RAI14, TARP, DDR2, H1-0, CLDN4, SELL, EGR1, CTSZ, HGD, TMEM14B, REG1A, KRT20, MARCHF8, CTNNB1, PRSS21, GOLT1B, CTSE, S100A9, RSL24D1, RAP1GAP2, POLR3C,
NLRP2, ASS1, TSPAN5, GCNT3, CYBB, MDK, SMAGP, EPB42, DNAJC7, RPS17, QRSL1, OFD1, RIPOR2, UFD1, CEACAM1, RAD23B, COX7A2L, IL2RG, RNASE1, CLEC2B, VRK3, TAF15, EFNB2, UPP1, TCL1B,
CRYAB, SAMSN1, BSG, SLC4A1, OAS1, DDIT4, SMC1A, ABCG2, TMEM140, NDRG1, IGFBP2, IGFBP6, TSPO, MGAM, IRF6, SARS1, KLF2, BCL2L1, TFDP2, RNF19B, ITK, NDUFB7, CLDN8, BIRC3, AP1M2,
DSP, PDCD10, TWF1, DNAJB1, JUP, ZG16, HERC5, HPRT1, GRB7, TNFAIP6, PLS3, CLTB, G6PD, MS4A1, COL17A1, GSDMB, R3HDM4, TM4SF20, MAP1LC3B, VAMP8, CD58, PCSK1N, BLVRB, ARPC4
